Tariquidar
Homo sapiens, Enrichr library LINCS L1000 Chem Pert Consensus Sigs

Set type: genes differentially expressed after treatment with a drug or compound
Resource: https://maayanlab.cloud/sigcom-lincs/#/Download

Up-regulated or higher (250):
AACS, ACAT2, ACBD3, ACO1, ACSL3, ADARB1, AKAP8L, ALDOA, ALOX5, ANKH, ANKRD27, ANP32E, ANXA6, APLP2, APMAP, ASPH, ATP10B, AZGP1, BAG3, BMP4, BST2, C2CD2, CAD, CANX, CARMIL1,
CCN3, CCNG2, CD320, CD81, CD99, CDC45, CEACAM7, CERK, CIT, CITED2, CKB, CLC, COCH, COL11A1, COL4A2, COL4A3, COL6A3, COL9A3, COMP, COMT, CTBP1, CYP1B1, CYP27B1, CYP51A1, DBI,
DGKD, DHCR24, DHCR7, DIPK1A, DMXL2, DNAJA3, DNAJB6, DNM1, DUSP2, DUSP5, ECM1, EGFL6, EMP3, ENC1, ESYT1, EXT1, EZH2, FADS1, FADS2, FAP, FASN, FBXO41, FDFT1, FDPS, FLNA,
FN1, FNBP1, FOCAD, FOSL1, FSD1, FUS, FZD7, G3BP1, GABRE, GLS, GNA11, GNA15, GPI, GPNMB, GPRC5A, GPRC5B, GRAMD1B, GRAMD4, HEPH, HES1, HIRA, HJURP, HK2, HLA-DQA1, HMGA2,
HMGCR, HMGCS1, HOPX, HSD17B6, HSPA6, HSPB1, HSPE1, IDH1, IDI1, IFI16, IFI44L, IFI6, IFITM1, IGFBP2, IGFBP5, IL2RG, INHBA, INSIG1, ITGA4, ITGA7, ITGA8, ITGBL1, ITPRID2, JADE2, KCNAB2,
KCND3, KCNJ16, KDELR3, KDM3A, KRT20, LAMB1, LAMP1, LEF1, LGALS3BP, LSS, LUM, LY6E, MAGED1, MAGEF1, MAMLD1, MARCKSL1, MBOAT7, MCM6, MED15, MMP2, MMP9, MPO, MS4A3, MSMO1, MSN,
MT1G, MT1H, MT2A, NEFH, NFATC3, NID1, NISCH, NKX3-1, NOTCH2, NPTX1, NTAN1, OBSL1, PCNA, PCP4, PDE9A, PDGFC, PGGHG, PHLDA1, PHLDA2, PI4KA, PIEZO1, PILRB, PIN1, PLA1A, PLA2G2A,
PLIN2, PLK1, PMM2, PMP22, PNMA2, POLE, POLG2, PON2, PON3, POSTN, PPFIA4, PRAME, PRSS21, PRSS8, PTGER4, QDPR, QPRT, RANBP1, RBM47, REEP1, RFC5, RNASE3, RNF43, RPH3A, RRAGA,
RRAGD, RTN2, SC5D, SCARB1, SCD, SF3A2, SLBP, SLC15A2, SLC25A1, SLC5A6, SLC67A1, SLC75A1, SMTN, SOAT1, SOCS2, SPARC, SPINK2, SPOCK1, SPRED2, SPTAN1, SQLE, SSH1, STAR, STAT6, STK26,
STK32B, SULT1C2, TCAF1, TCTA, TENT4A, TENT5A, TGFB1, THBS2, TIMP1, TIMP3, TIPARP, TKT, TMEM158, TMX4, TNFAIP8, TOR1A, TRIP6, TRRAP, UBA1, UBE2C, UBR4, UGP2, VAMP1, VGLL4, XYLT1

Down-regulated or lower (245):
PCM1, GPC3, ALDH7A1, CDH1, ASRGL1, RBP1, ABCG2, TNFRSF10B, C2CD5, ANO1, CYP7A1, TNFSF10, TOB1, CBS, TCF12, RAB21, CD93, ZBBX, S100P, RETREG1, PDE4D, SPRR3, CETN3, TRAM2, IMPA2,
CSNK2A2, ATF3, APIP, NFATC1, TMEM9B, SERPINE1, TFF3, UBR7, ARL3, ACSL5, PPA2, PODXL, PPBP, LRRFIP1, ALDH1A1, ID3, MED20, CD59, PFN2, VEZF1, AKAP8, ZNF395, SPRR2B, TXNIP, FBXL12,
IL6R, GPC4, DYNLT1, GRB7, TRPS1, CCNA1, MOCOS, HEY1, VWA5A, SLC35A3, KIF5C, TSPAN13, TPPP3, ID1, RUVBL1, FRZB, GPR88, FOSB, RLF, EFHC1, GAS6, ABCG1, FERMT2, GZMA, DMAC2L,
LITAF, LAGE3, JAM3, SERPINA5, TLR5, MMRN1, CA12, GULP1, ECI2, ST3GAL5, TMEM14B, JPT2, ICAM3, ZNF331, CHST15, CAST, MCAM, SLC1A5, RCAN1, MAL, SH3BP4, NELFE, FOXG1, TMEM14A, F3,
PALMD, C3, CD48, CLIC4, MTHFD2, MAPK6, ASCL1, GRWD1, SCP2, SOX17, CD300A, DUSP22, FCER1G, E2F2, NAT1, PDLIM1, CLU, S100A8, MBP, FRMD4B, PGAP3, COL21A1, PLS1, RHCG, CFH,
PFDN5, GLIPR1, ATP6V1D, MPZL2, AQP3, SERPINB3, TCIM, CDC42, SHB, SELENOP, IGFBP1, TPBG, DEFB1, CLDN10, CLEC2B, CDC20, RGCC, VPS28, GNLY, ADIRF, SYNE2, S100A9, PTPRN2, ANGPT2, IL15,
NOD2, IMPDH2, C2, FABP5, CX3CR1, ANXA4, UPK1B, LRIG1, RAPGEF2, POLE2, SAR1B, SNCA, DHRS3, SERPINA1, SCGB2A2, HLA-DRA, ELL2, CD200, GASK1B, ALCAM, TMEM231, CA2, ROBO1, SIK1, NEBL,
PRDX4, SERPINB4, ABHD6, UGT2B28, SNAP25, SLPI, TM4SF4, DRC9, COL4A5, CRK, SERPINA3, GPX7, GPM6B, BCAT1, ITM2A, RARA, NLGN4X, DOCK4, PAEP, MS4A6A, AUTS2, UBE3B, ZFP36L2, VWF, SERPINB1,
PLCL2, LTBP1, RAB11FIP1, ZFP36, ARHGAP29, CHAC1, MET, FGB, ESR1, NT5E, SEC11A, ITGB3, ZNF423, ELP3, KLF10, MMP10, STN1, MED1, CSNK1A1, PCK2, ADAM28, SELENOW, STK10, CRISP3, EPHA3,
GBP2, GIMAP6, SRPRB, RBBP8, MARCKS, F2RL1, IL1R2, SCGB2A1, RSL24D1, EIF3I, TFPI2, KRT5, EIF4EBP1, CDH3, DAXX, SERPINB6, FAM107A, METRN, CPVL, GLTP
